Organism: Mus musculus
Source: Enrichr library Gene Perturbations from GEO
Set type: genes differentially expressed after knockdown, knockout, mutation or overexpression of the named gene
Resource: http://www.ncbi.nlm.nih.gov/geo/

Up-regulated or higher (316):
Dexi, Cpt2, Nat8f5, 5430433H01Rik, Serpina12, Blvrb, Tmem19, Map3k5, Snord23, Serpina3m, Moap1, Paqr9, Ephx2, Raf1, Echs1, Anpep, Btf3, C4bp, Abcb4, Psme4, Tsc22d2, Ttpa, MSZF78, Cyp2a4, Rdh11,
Wdr87, Anxa6, Hfe, Ucp2, Tmem176b, Tm7sf2, Robo1, Flot1, Wbp1, Pglyrp2, Fbp2, Lcat, Rassf3, Dpp4, Nudt7, Gml2, Trim7, Saxo6, Nfe2l2, Ddc, Yipf1, Errfi1, Asgr1, Agrn, Gpx4,
Pigr, Hsdl2, Aadat, Phka1, Stpg4, Ccdc51, Gclc, Adk, Sema4g, Entpd5, Cnn3, Pacsin3, Hjv, Abhd1, Als2, Echdc3, Zfp1000, Prss21, Tubb2b, Ngfr, Slc27a2, Gbe1, Sntb1, 4933427E11Rik, Cyb5r3,
Hc, Aldob, Abca3, F10, Gsta3, Msra, F9, Cxadr, Nfkb1, Dbi, Caly, 3110013M02Rik, Zbtb43, Slc67a1, Itga1, Prdx3, Cyp2c37, Mapre3, Ppan, Rab14, Gclm, Aox1, Alpl, Speer6-ps1, Cnrip1,
Idh1, Baat, Timp2, Aldh1a1, Nedd4l, Tfr2, Dipk2a, Crot, Gsta2, Vwa5a, Gckr, Adh1, Fgg, Tnip1, Cttnbp2, Khk, Lonp2, 4931402G19Rik, Gpam, Cat, Ndst2, Cyc1, Pipox, Copg2os2, Dhcr7,
Mgst1, Serpinc1, Apoc4, 1600014C10Rik, Hcrt, Lrg1, Cyb5a, Chp1, Akap13, Tmem37, Ubd, Cyp2d9, Cyp4a12a, Lurap1l, Mob2, MSZF81, Tmbim6, 1110059G02Rik, Sesn3, Slc25a20, Sh2d4a, Kng1, Acaa1a, Csf1, Acox1,
Bdh1, Cyp2d22, Meis3, Cd164l2, Tmem217, Pgm2, Kpna4, LOC67527, Tmem176a, Itm2b, Prxl2b, Zfp458, Ly6d, Fga, Ugt2a3, Serpina3c, Scd1, Rcan1, Phkg1, Tmem67, Gm8096, Sqor, Marchf3, Tpm2, Slc38a3,
Hgd, Chrna1, Sptan1, Ccl9, Kctd17, Osbp, Ethe1, Ech1, Reep6, Fabp1, Cd302, Abcb1a, Igh-VX24, Dnajb9, Idua, Ccl2, Ugt1a6a, Mpeg1, Gsta1, Ephx1, Commd3, Syt9, Dusp6, Zfp719, Slc48a1,
Prdx6, Krt23, Insig2, Nbeal1, Slc44a3, Cpb2, Selenbp2, Fmo5, Cxcl5, Fcgrt, Dnajc2, Fut2, Pcbd1, 2810459M11Rik, Slc2a2, Maf, Gsg1, Nadk2, Dsg2, Cfl2, Gsx2, Klra6, Ctsc, Abca8b, Diaph3,
Lcn5, Vcl, Ube2d3, Slc25a30, Rhd, Grb14, Chga, H2-Aa, Cxcl14, F13b, Gsta4, Cbr1, Serping1, Ddit4l, Zfp706, Agt, Pear1, Gbp4, Cd81, Galnt3, Igsf5, Ptprd, Gvin-ps5, Col6a2, LOC75771,
Grip1os1, Slc35f5, Fam25a, Acot9, Herpud1, Pik3r1, H2-M2, Igk-V5, A930037G07Rik, Arhgef12, Prelid2, Ceacam2, Nfyb, Parp14, Dhrs3, 9530086O07Rik, 4933402J10Rik, Mpnd, Steap4, Cisd1, Cyp3a41a, Scfd1, Neudnr, Ces2g, Cfb,
Hspb8, Gstm2, Cdcp3, Akr1c14, 9530034E10Rik, Kynu, Abhd4, Mtarc1, Qdpr, Pdk2, Sorbs2, Endou, Slc10a2, Hacd1, Pfn3, Nckipsd, Pnpo, Tgm2, Acad11, Vav1, Slc25a39, Acot10, Adam18, C030039E19Rik, Gstm3,
Gm17449, Icam1, Sat1, Frmd6, Aldh1a7, Ntng1, Ambp, Cbr2, Mpc1, Cmbl, Atp11b, Gstt1, 4930592I03Rik, Mrgprb3, Cfi, Rad51b

Down-regulated or lower (284):
Stpg3, Sparc, Pdgfrl, 5730420F10Rik, Rtn4, 8430418B16Rik, Cers5, Airn, Ccnc, Preb, 4933408A14Rik, Smtnl1, Rangrf, 8430437N05Rik, N4bp1, Igdcc4, Itga3, Rnf19b, Nucleolin, Klhdc4, Sphk2, Ciao2b, 1700108I11Rik, Tubb6, Ifit2,
Abcg8, Spem1, Tdg, F11, Lxn, Fbxo5, Tmem41b, C030013G03Rik, Pkmyt1, Btc, Smox, 2810017D21Rik, Ogfr, Rhod, Guca2b, Duxf3, Tmem68, Slc25a13, Snord3a, Msmo1, Eaf1, Ift74, Ggct, 4930455M05Rik, Arpc1b,
Avp, 5830411K02Rik, Plaur, Igsf8, Gramd2b, Defb29, Mtx3, 6030460B20Rik, Acsm3, Mtx1, Vps37b, Clic1, Sdr39u1, Fabp5, Col26a1, Cln3, Alyref2, Atp6v0b, Ogfod3, Krt7, Slc25a24, Sult1e1, Aig1, 4933436F18Rik, Denr,
Mia3, Hdac1, Fgd6, Vegfa, Dnase1l3, Slc29a1, Mrto4, Txndc16, Fam117b, Sike1, Slc25a37, Cck, Mrgpre, Khsrp, 1700008C04Rik, Nipal1, Spa17, Krtcap3, Xrcc5, Rab31, Frrs1, Atp1a2, Snord13, G0s2, S100a6,
Etfdh, Enkur, Elapor1, Gng10, Ccr1, Kdm5b, Smad4, Ksr1, Btg1, Bzw2, Cars1, Sfxn3, Acot7, Lce1m, Hsd17b6, Sh3glb1, Csmd2os, Ptprn2, Akr1b1, Gm16867, Rab15, Aqp1, Slc68a2, Cimap1a, Nck2,
Nfatc3, 1700003F12Rik, Glycam1, Zc3h12a, Ppig, Tardbp, Calm1, Ca13, 4933423N03Rik, Ddx39b, Clcnka, H13, 4930545E07Rik, Tcim, Krt12, B4galt1, Stx17, 1700057D03Rik, Stat4, Siglec1, Eif4ebp1, 3110068A07RIK, Klf9, Lrrc8d, Kdm5c,
Enpp3, Ccng2, 4930500A05Rik, Btbd7, 1700100I10Rik, Nrp2, 1700015P03Rik, Wdr31, D730001M18Rik, Fhl2, Med28, Ak8, Hmga1, Gstm4, Kif14, Apbb2, Rnf34, Rdh10, Ppp1r10, Epg5, Mt1, Bbs10, Wsb1, Nat8f1, Pfdn1,
Ggh, Hgsnat, 4930449E18Rik, Bnipl, 8430423G03Rik, Tnfrsf22, Pira1, Smyd5, Gpaa1, Snhg3, Sec24b, Lrrc4, Zmynd8, 4930520E11Rik, 1600017P15Rik, Cth, Gprasp1, Plet1, Map4k5, 3300005D01Rik, Or10p22, Dhx58, Thbs4, Epha2, Ddit4,
Eif2s3x-ps1, Ube2j1, Morc2a, 1700016K05Rik, Mgat5, Rpl13a, Inpp5k, Las1l, Gpalpp1, B430319H21Rik, Gjc2, 1700010L13Rik, Umod, 2810032G03Rik, Lin9, Dennd1c, 1700025C18Rik, Myo1c, Tubb3, Krt8, Tbc1d5, Nasp, Polr2i, Mrps22, Panx3,
Kpnb1, Pold1, Gys1, Immp2l, Erg, Usp46os2, Spp1, Tbc1d1, Mtpn, Itgav, Ptges2, Xirp2, Gldc, Scn1b, Snrpd2, Mcm3, Pmepa1, B230207M22Rik, Ctbp2, 1700099I09Rik, Spn, Alyref, Ints13, Mtap, Gzmn,
Dut, Sdad1, Samsn1, Ndrg1, Rap1gapos, Ten1, Slc4a1ap, Bcl11a, Ccdc137, Cldn3, Katnb1, Tiparp, 2310043L19Rik, Gbp2, Msantd4, Ddx59, Myt1l, Fam13c, Cfl1, Rab12, Msmb, Rad54l2, Slc25a35, Thoc5, Acvr1,
Snn, Tex101, Rag1, Man2c1os, 4930432F03Rik, Nemf, Xlr4c, Ska1, Med29

Set: Met knockout mouse GSE4451 sample 2003
Study: GSE4451
